# HADH

Organism: Homo sapiens
Source: CM4AI KOLF21J CRISPRi Gene Perturbation Atlas, Harmonizome

Up-regulated genes (259):
ACKR1, ACOT7, ACOX2, ACP4, ACTL8, ADAMTSL5, ADCY4, ADGRF5, ADRB1, AJM1, ALG10B, ANAPC16, ANKRD55, APOB, APOL1, ARSF, ASCL5, ASPA, AVP, AZI2, B3GNT8, BHLHE40, BICRAL, BLOC1S4, BMP8A,
BMP8B, C13orf46, C17orf78, C2orf92, CABP4, CATSPERH, CBY3, CC2D2B, CCL25, CCL5, CCNB3, CD163, CD28, CDC20B, CDCA4, CELF5, CERKL, CES4A, CFAP276, CH25H, CIDEA, CIMAP1D, CLDN34, CLEC18B, CLEC19A,
CLEC5A, CLPSL2, COX7A1, CRIP1, CSRP3, CTCFL, CTF1, CWC25, CWH43, DCST1, DDN, DERPC, DGAT2L6, DMBX1, DMGDH, DNAAF8, DNAJC5B, DPY30, DRC7, DSPP, DUXB, ECRG4, EDF1, ELAVL4, EMCN,
EPHB3, FAM163A, FAM167A, FAM216B, FAM229A, FAM90A12, FBXO36, FGF16, FGFBP2, FGL2, FLT3LG, FMO1, FMOD, FNDC7, FOXE3, FOXN4, FRMPD2, GAS6, GBP4, GDAP1L1, GNAT2, GOLGA8H, GPAT2, GPR26, GPR78,
GPX6, GSTA1, GUK1, H2AC12, HBA2, HHEX, HMX1, HNRNPUL2, HOXD3, ICAM4, IDS, IGFBP3, IL17D, IL17REL, INTS1, ITIH2, KCNA6, KCNK6, KCNK9, KCTD11, KHDC1L, KIF11, KLHL1, KLHL17, KLRF1,
LBX2, LGI1, LHX2, LIG4, LOXHD1, LRRC10B, LRRC25, LY6K, MALSU1, MAP3K7CL, MB, MEIG1, MEIOB, MMP12, MPP3, MPST, MRPS17, MYO18B, NAA30, NANOGNB, NCR3, NFE2, NKRF, NME9, NPAP1,
NPIPB7, NPIPB9, NUP107, NUTM2B, ODAPH, OGN, OPRL1, OR10A2, OR1G1, OR2AT4, OR2B3, OR4E2, P2RX1, PADI1, PASD1, PATE2, PCDH8, PCDHB11, PCDHGB1, PCDHGB5, PDXK, PF4V1, PGF, PLA1A, PNLIPRP2,
PNMA8B, POLR2J2, PRAP1, PRCD, PRG2, PYCARD, RAB5C, RAX, RGPD3, RHOBTB1, RIIAD1, RNASE6, RNF181, RNF222, RPS26, RSPH3, RSPH6A, RXFP3, S1PR5, SCGB1A1, SCN3A, SELE, SEMG1, SHC2, SHCBP1L,
SHISA4, SHISA8, SIDT1, SLC11A1, SLC13A5, SLC23A1, SLC23A3, SLC25A41, SLC2A9, SLC35F6, SLC46A2, SLC4A1, SMIM31, SMPD1, SMPD3, SNX18, SPINK9, SPMAP2, SPX, SSTR5, SUPT4H1, SYCP2, TASP1, TBC1D10C, TBC1D3L,
TCAF2, TERF2, TEX11, THAP8, THSD1, TM4SF1, TMEM132E, TMEM229A, TMEM41B, TMPRSS11D, TPSD1, TRIM15, TRIM44, TSPAN17, TTL, TUBB8, TWIST1, TXLNB, UBXN10, UGT2B7, VAX2, VCX3A, VCX3B, VEGFA, VSIG10L2,
WASF3, WDR64, ZCCHC17, ZMYND15, ZNF174, ZNF2, ZNF534, ZNF70, ZSCAN21
